# CPC006 HA1E 6H-BRD-K37865504-10.0

Organism: Homo sapiens
Source: Enrichr library LINCS L1000 Chem Pert
Set type: genes differentially expressed after treatment with a drug or compound
Resource: https://clue.io/

Up-regulated or higher (57):
- AAGAB (alpha and gamma adaptin binding protein)
- ABCA5 (ATP binding cassette subfamily A member 5)
- ABR (ABR activator of RhoGEF and GTPase)
- ACTB (actin beta)
- ADCY2 (adenylate cyclase 2)
- ADCY3 (adenylate cyclase 3)
- AKR1B1 (aldo-keto reductase family 1 member B)
- ALG12 (ALG12 alpha-1,6-mannosyltransferase)
- AMZ2 (archaelysin family metallopeptidase 2)
- ANP32E (acidic nuclear phosphoprotein 32 family member E)
- ANXA11 (annexin A11)
- APBB2 (amyloid beta precursor protein binding family B member 2)
- APOE (apolipoprotein E)
- APOOL (apolipoprotein O like)
- ARHGAP25 (Rho GTPase activating protein 25)
- ARID1A (AT-rich interaction domain 1A)
- ARIH1 (ariadne RBR E3 ubiquitin protein ligase 1)
- ATF7IP (activating transcription factor 7 interacting protein)
- ATRAID (all-trans retinoic acid induced differentiation factor)
- BRD4 (bromodomain containing 4)
- BTNL3 (butyrophilin like 3)
- C2 (complement C2)
- CCDC25 (coiled-coil domain containing 25)
- CCHCR1 (coiled-coil alpha-helical rod protein 1)
- CENPE (centromere protein E)
- CEP83 (centrosomal protein 83)
- CPNE6 (copine 6)
- CYB5B (cytochrome b5 type B)
- DICER1 (dicer 1, ribonuclease III)
- DMWD (DM1 locus, WD repeat containing)
- DNAJB4 (DnaJ heat shock protein family (Hsp40) member B4)
- DRAM1 (DNA damage regulated autophagy modulator 1)
- ERG (ETS transcription factor ERG)
- FGF5 (fibroblast growth factor 5)
- GAPDH (glyceraldehyde-3-phosphate dehydrogenase)
- HNRNPA3 (heterogeneous nuclear ribonucleoprotein A3)
- HNRNPAB (heterogeneous nuclear ribonucleoprotein A/B)
- HSP90B1 (heat shock protein 90 beta family member 1)
- HSPH1 (heat shock protein family H (Hsp110) member 1)
- HTR5A (5-hydroxytryptamine receptor 5A)
- IGHM (immunoglobulin heavy constant mu)
- JUN (Jun proto-oncogene, AP-1 transcription factor subunit)
- KLHL21 (kelch like family member 21)
- KLHL22 (kelch like family member 22)
- NEU2 (neuraminidase 2)
- NEUROG3 (neurogenin 3)
- NOSIP (nitric oxide synthase interacting protein)
- NRG1 (neuregulin 1)
- NUDT21 (nudix hydrolase 21)
- PHGDH (phosphoglycerate dehydrogenase)
- RASGRP2 (RAS guanyl releasing protein 2)
- RGS2 (regulator of G protein signaling 2)
- SLC14A2 (solute carrier family 14 member 2)
- SMNDC1 (survival motor neuron domain containing 1)
- SYK (spleen associated tyrosine kinase)
- TSKU (tsukushi, small leucine rich proteoglycan)
- UBE2C (ubiquitin conjugating enzyme E2 C)

Down-regulated or lower (20):
DDX3X, ARHGAP35, L1CAM, NRP1, KCNJ12, ULK2, NUS1P3, RECK, GTF2E2, HFE, TP53BP1, MAPKAPK2, FOXM1, KRT16, FERMT2, ABCE1, PTPRF, ASGR2, KAZALD1, PSME2
